CPC020 MCF7 24H-BRD-K77877933-10.0
Homo sapiens, Enrichr library LINCS L1000 Chem Pert

Set type: genes differentially expressed after treatment with a drug or compound
Resource: https://clue.io/

Up-regulated or higher (141):
HNF4G, EPOR, EZH1, C5, CNPY2, ALDH3A1, C11ORF48, ARHGAP33, SSBP2, UTP14A, CEP76, RNF34, HOMER2, ALDOB, ANP32A, SLC22A1, CRCP, FTSJ3, EN1, EDEM3, NUSAP1, EPN2, AKAP8L, ABHD2, FAIM,
TFPI, APOE, ADCYAP1, PHGDH, AKR1B1, ATP11A, ACTG1, CFLAR, SH3BP5, FOXE1, PODXL, FAM149B1, CLU, HSP90B1, UBQLN2, RITA1, PTK2B, NREP, ASRGL1, C11orf71, SNX6, STIMATE, FOXO1, CCDC59, ADH5,
SMYD3, CHRNA9, CTBP2, PNP, CHMP1B, DDX28, HEMK1, IGHM, ZC3H7B, DYNLT1, AURKA, ARL4D, TBC1D1, PRKAG2, ITGB1, GDI2, REG1CP, KLHL21, HAVCR1, PLCE1, HSD17B11, LILRB3, HDAC6, CDC40, BTD,
IDS, CNTN1, MVB12B, PKP3, ADCY2, DGCR11, POLE2, LCN2, CEP68, SPPL2B, AASS, ENSA, CTDP1, FOXC2, CPD, DDX31, CCL25, ARHGAP35, CYTH1, FERRY3, DPM2, HSPH1, COX16, CASP5, LAP3,
SMNDC1, SNAPC3, ERLIN1, SLC29A1, SLC30A10, PDK3, PRCP, UBE3B, ARID5B, CFH, PAX4, CYLD, FGF5, GPR107, MBNL1, ANXA4, FN1, DICER1, MIA2, NABP1, POLR3F, CCR9, MELK, TLCD3A, COPZ2,
JPT2, SIRT3, MPC2, SLC27A3, MPIG6B, RFX1, CDHR1, CD44, GABRB3, COQ8A, YJU2, REEP5, DTNA, FBXL12, PKLR, AMDHD2

Down-regulated or lower (75):
- ABCC6 (ATP binding cassette subfamily C member 6)
- ABCC8 (ATP binding cassette subfamily C member 8)
- AHCYL2 (adenosylhomocysteinase like 2)
- AP3S2 (adaptor related protein complex 3 subunit sigma 2)
- APC2 (APC regulator of Wnt signaling pathway 2)
- APRT (adenine phosphoribosyltransferase)
- ASAH1 (N-acylsphingosine amidohydrolase 1)
- ASGR2 (asialoglycoprotein receptor 2)
- ATP6V1D (ATPase H+ transporting V1 subunit D)
- BABAM2 (BRISC and BRCA1 A complex member 2)
- BBIP1 (BBSome interacting protein 1)
- BCKDHB (branched chain keto acid dehydrogenase E1 subunit beta)
- BCL6 (BCL6 transcription repressor)
- C2orf72 (chromosome 2 open reading frame 72)
- CALCRL (calcitonin receptor like receptor)
- CALM3 (calmodulin 3)
- CAPNS1 (calpain small subunit 1)
- CCDC40 (coiled-coil domain 40 molecular ruler complex subunit)
- CCL8 (C-C motif chemokine ligand 8)
- CD47 (CD47 molecule)
- CDC14B (cell division cycle 14B)
- CDC25A (cell division cycle 25A)
- CDK16 (cyclin dependent kinase 16)
- CDK2 (cyclin dependent kinase 2)
- CDS2 (CDP-diacylglycerol synthase 2)
- CHIC2 (cysteine rich hydrophobic domain 2)
- CIAPIN1 (cytokine induced apoptosis inhibitor 1)
- CLEC5A (C-type lectin domain containing 5A)
- CLIC4 (CLIC family member 4)
- COPB2 (coat protein complex I subunit beta 2)
- COX11 (cytochrome c oxidase copper chaperone COX11)
- CR2 (complement C3d receptor 2)
- CRYAB (crystallin alpha B)
- CRYBB1 (crystallin beta B1)
- CSTF1 (cleavage stimulation factor subunit 1)
- CTNNA1 (catenin alpha 1)
- CYP1A1 (cytochrome P450 family 1 subfamily A member 1)
- DAG1 (dystroglycan 1)
- DEGS1 (delta 4-desaturase, sphingolipid 1)
- DLK2 (delta like non-canonical Notch ligand 2)
- DNAJC9 (DnaJ heat shock protein family (Hsp40) member C9)
- DOT1L (DOT1 like histone lysine methyltransferase)
- DUSP3 (dual specificity phosphatase 3)
- EEF1G (eukaryotic translation elongation factor 1 gamma)
- EFCAB14 (EF-hand calcium binding domain 14)
- EFNA4 (ephrin A4)
- ELK1 (ETS transcription factor ELK1)
- EPAS1 (endothelial PAS domain protein 1)
- FLJ11292
- FYN (FYN proto-oncogene, Src family tyrosine kinase)
- FZD7 (frizzled class receptor 7)
- FZR1 (fizzy and cell division cycle 20 related 1)
- GABBR1 (gamma-aminobutyric acid type B receptor subunit 1)
- GML (glycosylphosphatidylinositol anchored molecule like)
- GPD2 (glycerol-3-phosphate dehydrogenase 2)
- HPCAL4 (hippocalcin like 4)
- IKBKE (inhibitor of nuclear factor kappa B kinase subunit epsilon)
- KIFBP (kinesin family binding protein)
- LRRC41 (leucine rich repeat containing 41)
- LSR (lipolysis stimulated lipoprotein receptor)
- MRPS16 (mitochondrial ribosomal protein S16)
- MSH6 (mutS homolog 6)
- PAK6 (p21 (RAC1) activated kinase 6)
- PSMB10 (proteasome 20S subunit beta 10)
- PTK2 (protein tyrosine kinase 2)
- PTPRC (protein tyrosine phosphatase receptor type C)
- SACK1E (scaffolding CK1 anchoring protein E)
- SRC (SRC proto-oncogene, non-receptor tyrosine kinase)
- ST3GAL5 (ST3 beta-galactoside alpha-2,3-sialyltransferase 5)
- STAT5B (signal transducer and activator of transcription 5B)
- SUGCT (succinyl-CoA:glutarate-CoA transferase)
- TGFBR2 (transforming growth factor beta receptor 2)
- TIMM17B (translocase of inner mitochondrial membrane 17B)
- TPD52L2 (TPD52 like 2)
- WIPF2 (WAS/WASL interacting protein family member 2)
